Set: CPC020 VCAP 24H-albendazole-10.0
Species: Homo sapiens
Database: Enrichr library LINCS L1000 Chem Pert
Set type: genes differentially expressed after treatment with a drug or compound
Resource: https://clue.io/

Up-regulated or higher (48):
ACOT13, APAF1, ARHGAP25, ARHGDIB, ARHGEF10, ASB1, ATP5MJ, ATP6V0E1, BAD, BTN3A1, CD47, CD84, CDKL5, CENPA, CHIC2, CIC, CLDN9, COL4A6, COL5A1, CYP2D6, DAXX, DEGS1, DIAPH1, ELMO1, FERMT2,
FRAT2, FUBP1, GPATCH3, GPR25, GPRASP3, GTF2A1, GUCA2B, HROB, ITGB5, LDB3, LYRM1, NPY, NQO2, OXCT1, PRUNE1, PTPRA, RASGRF1, RPN1, SIKE1, SLC22A1, SPINK2, STAT5B, TFDP1

Down-regulated or lower (19):
- SMNDC1 (survival motor neuron domain containing 1)
- DDB2 (damage specific DNA binding protein 2)
- ZXDC (ZXD family zinc finger C)
- HTR5A (5-hydroxytryptamine receptor 5A)
- COPZ1 (coat protein complex I subunit zeta 1)
- ATN1 (atrophin 1)
- GJB3 (gap junction protein beta 3)
- REEP5 (receptor accessory protein 5)
- ZWINT (ZW10 interacting kinetochore protein)
- ID4 (inhibitor of DNA binding 4)
- ZWILCH (zwilch kinetochore protein)
- ACAT2 (acetyl-CoA acetyltransferase 2)
- TMEM106C (transmembrane protein 106C)
- ATXN10 (ataxin 10)
- ZXDB (zinc finger X-linked duplicated B)
- COMMD8 (COMM domain containing 8)
- PROM1 (prominin 1)
- ALDH7A1 (aldehyde dehydrogenase 7 family member A1)
- KIR3DL1 (killer cell immunoglobulin like receptor, three Ig domains and long cytoplasmic tail 1)
